Organism: Rattus norvegicus
Source: Enrichr library DrugMatrix
Set type: genes differentially expressed in rat or human cells and tissues after a compound
Resource: https://ntp.niehs.nih.gov/drugmatrix/

Up-regulated or higher (284):
Amfr, Cyp2a2, Hpn, Selenop, Txn1, Alad, Stradb, Tmem254, Bkgd, Rbbp7, Fdft1, Hprt1, Ca3, Nme3, Park7, Azgp1, Cidea, Sptbn1, Psmg1, Ctsd, Acss2, Scp2, CES5, Pcbp1, Atp6ap2,
Adh1c, Fads2, Maob, Use1, Nrbp2, Atp5po, Cyp51, Ppp1cb, Pmpca, Ugdh, Phpt1, Pgrmc1, Rdh11, Anpep, Gpbp1, Dio1, Samm50, Osbpl9, Fem1b, Slc22a18, Rex1bd, Ptgr1, Cyp2c22, Rbp1, Tmem205,
Bckdhb, Avpr1a, Gstm1, Gsta3, RGD1564906, S100a16, Fth1, Hmgcr, HIAT1, Serpina3c, Cyp3a23-3a1, Ptpn23, Tmed9, Akr1c3, Ndufb11, Mal2, Ebpl, Nqo1, Psmb7, Me1, Acly, Kat2b, Tmt1a, Akr7a3, Ctsc, Ece1,
Lyplal1, Glmp, Apoa2, Nit1, Snx3, Ubqln1, Slc39a4, Acsl4, Acaa1b, Smpd1, Ugt2b15, Hexa, Pdlim1, Prelid1, Akr1a1, Tcea3, Rnpep, Mvk, Gclm, Alcam, Naxd, Lamp1, Dhrs1, Sc5d, Pmvk,
Psmb9, Adi1, Mgat4b, Abhd14b, Abcb11, Tbce, Ube2z, Npc2, Csad, Cpn1, Orm1, Hp, RGD1561181, Akr1d1, Fkbp1a, Atp5f1c, Slco1a1, Stau1, Proc, Psme2, Slc6a13, Prodh2, Bri3, Ttc13, Srsf5,
Atp5mc3, Ube2l6, Stx18, Isyna1, Psme1, Selenbp1, Sub1, UGT1A6, Cebpa, Pon1, Tprg1l, Sod1, Ebp, C1qbp, Rmnd5a, Itpa, Pyroxd2, Hmgn3, Pccb, Ppp2r1b, Pitrm1, Znrf1, Ppm1a, Gsr, Pigr,
Lurap1l, Ddc, Mrpl28, Atp5mc1, Tst, Yipf1, Dhrs3, C9h2orf69, Cyp3a18, Acsl3, Serpina3m, Nop9, Eif2s1, Cyb5a, Haao, Vdac2, Psmd2, Litaf, Gsta2, Echs1, Dynll2, Plbd2, Cyp2c6, Reep6, Lypla2,
Uox, Fgf2, Gstt3, Secisbp2l, Copz1, C2, Mvd, Ndufaf8, RGD1565157, Grhpr, Fmo1, Mif, Degs1, Eef2, Rexo2, Fbxo7, Tmem14c, Mrps12, Rheb, Esd, Aldh6a1, Psma1, Gck, Nsdhl, Myadm,
Comtd1, Ctsf, Ncln, Tmem97, Ephx1, Sumo3, Pebp1, Swi5, Fads1, Cisd1, Hmgcs1, Irak1, Prdx2, Rnf10, Nr1h4, Auh, Copz2, Ndufb10, Serpina10, Mpnd, Slc40a1, Apoa1, Tpsb2, Pef1, Plin3,
Fbxw5, Msmo1, LOC302085, Calm3, Cd63, Retsat, Dlat, Tfrc, Gusb, Serpind1, Psat1, Ak3, Tsku, Tsen34, Calm2, Dpp4, Cd14, Rab11a, Slc19a2, Rdh16, Abcc2, Cbs, Dus1l, Idi1, Cycs,
Sft2d2, Acox1, Cpped1, Epcam, Mdh2, Cavin3, Cyp4f6, Ivns1abp, Bsg, Gdf11, Ppp4r3a, Wdr83os, Atp5mc2, Manba, Ninj1, Tgm2, Prdx1, Clu, Egln1, Abcb6, Cp, Gamt, Mrfap1, Lss, Slc10a1,
Lhpp, Ammecr1l, Psmb3, Tmem134, Tmem176a, Gnai3, Rpl6, Hsd17b2

Down-regulated or lower (316):
Tsc22d1, Etfb, Srsf11, Vkorc1, Slc22a7, G0s2, Cxcl12, Slc38a3, Sar1b, Kdelr1, Upb1, Prodh1, Serbp1, Enpep, Apoc1, Ctsl, Comt, Cdc50a, Pgap6, C1qa, Phlda3, Tmem135, C9, Fcgrt, Insig2,
Atp5mf, Tuba1b, Asgr1, Ndufb5, Arf5, Rps19, Lamp2, C3, Gc, Fbp1, Pemt, Il33, Rcl1, Ndufa3, Chst10, Acadm, RGD1565889, Ccdc47, Mrps5, Bmp1, Tars1, Abhd2, Igfbp3, Kdelr2, Tpt1,
Rpl32, Psma6, Mat1a, Capn15, Rida, Mrpl27, Mrpl32, Hsd17b6, Popdc2, Aspg, Pabir1, Kynu, Ces1c, Oaf, Emc10, Wfdc2, Cd1d1, Pttg1ip, Adora3, Atp2b1, Gjb1, Mgmt, Banf1, Slpi, C1qc,
Depp1, Ghdc, Psmb4, Rps20, Eif4a1, Mbl1, Sult1a1, Pxmp2, Stac3, Ccl6, Sult2a1, Pnp, Pck1, Tyrobp, Zfp36l1, Sdc2, Gnmt, Rps10, Shmt2, Enpp1, Mtarc1, Kcna2, Ftcd, Map2k5, Aadat,
Atf3, Cth, Fah, Ifrd1, Ttn, Clpx, Hmga2, Sds, Pah, Gchfr, Ldha, Mmp2, Alas2, F5, Abhd8, Acta2, Ndufs2, Csrp1, Mlycd, Serpini2, Srd5a1, Akr1c14, Fcna, Dpys, Adhfe1,
Tbca, Pnrc1, Nrep, Abcc6, Gbe1, Aldh3a2, Khk, Psma2, Asgr2, Rpsa, Rps3a, Ppp1r3c, Slc25a25, Rnase4, Mpc1, RT1-Da, Cyp2e1, Nnt, Inhbe, Hrg, Nit2, G6pc1, Eef1b2, Perp, Copb2,
Serpina11, Hadh, Dexi, Tgoln2, Creld2, Msrb1, C4bpb, C1s, Acat1, Ssna1, Fetub, Urah, F10, Rps5, Apoe, Crot, Plaa, Hadhb, Grpel1, Isca2, Crym, Hacl1, Atp5f1a, Pfdn5, Ang,
Ndufb7, Ldhal1, Clec4f, Baat, Snrpel1, Abi1, Hspa5, Tmem256, Alb, Fabp1, Son, Mtarc2, P4hb, Btf3, Rps6, Gys2, Rpl35a, Ahcy, Prph, LOC685548, Ndufa5, Rpl21, Slc16a1, Hspa8, Cmbl,
LOC120101643, Septin9, Ndfip1, Cpt2, Asic3, Mgst1, Serping1, Dgat2, Cox7b, Cpt1a, Cd74, Luc7l2, Marchf6, Itih3, Sparc, Ugp2, Cfap20, Sult1e1, Sdf4, Mpst, Stmn1, Hspe1, Acsl1, Slc25a20, Ltbp4,
Slc25a10, Apoa5, Papss2, Cnot8, Canx, Churc1, Ndufv2, Tln2, Mrps23, Mfsd2a, Trir, Vps51, Hmgn1, C1h11orf58, Glod5, Cops9, Rdh7, Rrp7a, Uqcrh, Hectd1, Fgb, Vtn, Rpl29, Spp2, Dapk1,
Acaa2, Ankrd13c, Aadac, Smad5, As3mt, Fkbp11, Agt, Pgam1, Lipc, Nptxr, C1qb, Col4a1, Selenow, Amacr, Gckr, Hal, Rps17, Hsd17b10, RGD1563521, Cyp1a2, Adtrp, Fabp7, Ergic1, Rarres2, Gls2,
Lcat, Pdk4, Acy1, Rpl23, Ppa1, Hao2, Serp1, Rpl39, Ypel3, Cyp2c11, LOC120102456, Tmbim6, Cd302, Slc25a30, Tacr1, Manf, LOC679725, Btg2, Cept1, Ndufb8, Tagln2, Ehhadh, Pdia4, Nlgn2, Nudt4,
Decr1, Scn4a, Prdx4, Xylb, Dmgdh, Eif5, Fmo5, Apcs, HSD3B, Sert1, Rps11, SULT1C1, Cela1, Sephs2, Txnip, Glul

Gene set: Spironolactone-300 mg/kg in CMC-Rat-Liver-5d
